Gene list: AC-40-PV46_0.1uM
Species: Homo sapiens
Database: Harmonizome dataset NIBR DRUG-seq U2OS MoA Box Gene Expression Profiles
Description: Dose=0.1uM, 3-Dimethylcarbamoylmethyl-5-fluoro-1-naphthalen-1-ylmethyl-1H-indole-2-carboxylic acid, Known Chymase inhibitor targeting CMA1 (Novartis, 23582811)
Link: https://pubchem.ncbi.nlm.nih.gov/compound/23582811
Set type: drug perturbation
Association: gene-drug perturbation associations by differential expression of gene following drug perturbation
Measurement: gene expression by RNA-seq

Increased expression (5):
- PHPT1 (phosphohistidine phosphatase 1)
- RHOG (ras homolog family member G)
- GAPDH (glyceraldehyde-3-phosphate dehydrogenase)
- LSM7 (LSM7 homolog, U6 small nuclear RNA and mRNA degradation associated)
- RBM3 (RNA binding motif protein 3)
